ZNF222
Homo sapiens, CM4AI KOLF21J CRISPRi Gene Perturbation Atlas, Harmonizome

Up-regulated genes (221):
CPA2, GPSM2, EMD, GATA1, APLNR, MSRA, SLC35F4, SLC17A8, UBXN11, TNFRSF13C, HRH1, TMEM176B, EBF3, NXPH4, BTNL8, SLC22A2, ZNF556, PPBP, ZIC4, KCNC2, DMBX1, PCDHB6, HUWE1, RASGRP3, PCCB,
ATPSCKMT, IPO11, ZSCAN21, OTP, KHDC1, SLFN12L, FMO1, PGAM4, NACC2, UBE2QL1, OSTM1, C2CD4B, STX11, TMEM52B, LRRC72, ASPSCR1, SRMS, PCDHA2, NMRK2, RS1, OR51M1, MYADML2, CES4A, SEC13, IRX5,
LPAR5, DEPTOR, GUCY1A2, HTR1F, THEM6, TG, PTGS1, CD177, HNF1B, ASIC3, MIER2, MAG, GZMM, PTPRC, PROSER2, LIX1, SIRPG, HTR1B, TRPM8, PLSCR4, CT55, TMEM132E, MMP2, MORC1, FAM177B,
SOWAHA, SYNPO, GRHL3, NRSN1, CD52, HAPLN2, SEMA3A, ENTPD3, NLRP7, UTS2B, VWA3B, SEPTIN14, GC, TMPRSS12, FOLR2, OVOL3, APOBEC3G, H4C14, PLCH2, ARID3B, KIRREL3, CIMAP1A, LRRC24, CATSPERG, KIAA1217,
PHF24, MNX1, ZPLD1, S1PR1, FNDC5, LMX1B, MUC17, C7orf33, PF4V1, LMX1A, SART1, GFRAL, GBX2, SSTR5, DNAAF6, PRDM7, RAD9B, MS4A4E, PHOX2A, CASP8AP2, FOXL3, UGT2B17, OPRL1, CTXN2, MARCHF8,
TNMD, GMEB2, SLC22A24, PICK1, PRTN3, ZBTB16, ANKLE2, UMODL1, SUN5, TNIP3, MAGEB4, APOBR, NRGN, SIGLEC1, ATP13A4, SLC22A9, VWA1, CRYBB3, S100G, SOWAHB, IRAG2, PCDHA7, APOBEC3A, TMEM89, NPIPA3,
SPEM1, KLK8, CFAP276, ITGA8, LYZ, CCN6, ATF7IP2, CCDC181, CBLC, COL22A1, AADACL4, XPNPEP2, FAM167B, SIX6, CAPN14, MGAM2, CPA4, ALDH3A1, IL1RN, TNFSF15, LYZL1, COA1, SPRR2A, VXN, KCNH3,
GALNTL5, PTH2, CHIT1, OR2A1, SPATA31A5, TSTD1, TDRD9, PHF21A, MGARP, SPG7, ATP2A3, SOAT2, ACOT1, WNT9B, PSPN, TEKT2, CIB4, CEP170B, FAM53B, ANKLE1, LCA5L, GTF2H1, BCAN, MAGEA3, RLBP1,
ADGRF4, MYOZ2, FABP9, ST6GALNAC2, NRN1, ZC3H11C, YIF1A, WNT2, DAO, STING1, TRPV5, COMP, ALG10B, AP3M2, TREH, CMA1, GUCY1A1, SPACA3, GATA3, VGLL2, BRF2
